Gallic acid (hydrate)_NCI-H460
Homo sapiens, Harmonizome dataset Tahoe Therapeutics Tahoe 100M Perturbation Atlas

Gallic acid (hydrate) perturbation in NCI-H460 cell line (Tahoe Therapeutics)

Set type: drug perturbation
Association: gene-drug perturbation associations by differential expression of gene following drug perturbation
Measurement: gene expression by RNA-seq

Increased expression (100):
ASPH, RPL26, HSP90B1, RPL23, HSP90AB1, TPT1, RPS12, DYNC1H1, MT2A, NAP1L1, PDE4D, RPL37A, RPS3, HSP90AA1, BZW1, ZC3HAV1, NPM1, RGS2, SPTBN1, CXCL8, RPS27A, RPS8, GRAMD1B, RPLP1, BNIP3,
PRKN, PCBP3, CANX, ENO1, HSPA5, IFIT3, PDE10A, MYOF, RPL31, NAMPT, RPH3AL, CDH11, PGK1, HNRNPA2B1, RAB3B, HSPD1, SET, DGKD, RPS27, EIF3A, RPL36, RPL9, YBX3, EZR, CENPF,
HNRNPU, KTN1, CACNA2D3, CALM1, PYGL, PSD3, RPL36A, RPS7, COL5A2, RPS2, CALM2, RPL4, PRELID2, RPS17, RPL27, HSPA8, RPL19, RPLP0, TOP2A, RPL12, RPS19, PDE7B, EPHA4, ELL2, RPL10A,
ATP1B3, CDK6, ERRFI1, SH3KBP1, RPL7, RPS6, EIF5B, YWHAE, TPR, RPL35, RIGI, RACK1, CAVIN1, TGFBR1, RPL17-C18orf32, HNRNPH1, DNAJC5, LAMC1, TNPO1, INHBA, TRIO, RPL37, RPLP2, PJA2, NT5C2

Decreased expression (100):
GAPDH, FN1, POTEF, GDA, HERC4, FTH1, PABPC1, FNDC3B, PDE3A, ATP2B1, PLCB1, P4HB, RASSF8, UBC, SRGAP1, PHLDA1, PTPN12, PTEN, ATP5F1B, MCL1, CDH13, RPS23, SMYD3, AKAP13, ADAMTS6,
LAMA5, FNDC3A, PDLIM5, AUTS2, SMAD2, RBMS3, NALF1, TBC1D8, SPAG9, ACTG1, RBPJ, IGFBP3, CITED2, ABL2, SLC7A11, TFPI, PCBP2, SLC38A2, SPOCK1, RAB7A, EGR1, EIF4A1, ASTN2, PKM, TBXT,
ENO2, PFN1, MAP3K20, NCOR2, HLA-A, RABGEF1, EXT1, BSG, CREB5, USP34, FNIP1, AGAP1, WARS1, PHLDB2, MGST1, TUBA1B, SEMA3A, RTN4, NR3C1, ZEB2, HLA-B, RICTOR, VCL, SMOC1, UNC5D,
DOCK4, PPIB, SAMD4A, POLR2A, ATAD1, PLEKHA5, CD44, JMJD1C, GPRC5A, GSK3B, TMEM165, NPAS2, COL4A6, CXXC1, CSRP1, DCBLD2, SETD5, RPS6KC1, COPA, RBMX, SHC1, WASF2, SBF2, GRB10, THSD4
